# CPC014 HCC515 6H-hy-11005-10.0

Organism: Homo sapiens
Source: Enrichr library LINCS L1000 Chem Pert
Set type: genes differentially expressed after treatment with a drug or compound
Resource: https://clue.io/

Up-regulated or higher (70):
- ANGPT2 (angiopoietin 2)
- MTMR7 (myotubularin related protein 7)
- CAPG (capping actin protein, gelsolin like)
- MEIS3P1 (Meis homeobox 3 pseudogene 1)
- ELAVL1 (ELAV like RNA binding protein 1)
- CSN1S1 (casein alpha s1)
- AMDHD2 (amidohydrolase domain containing 2)
- NSMAF (neutral sphingomyelinase activation associated factor)
- MAP2K2 (mitogen-activated protein kinase kinase 2)
- NBR1 (NBR1 autophagy cargo receptor)
- EFR3B (EFR3 homolog B)
- SHTN1 (shootin 1)
- KIF20A (kinesin family member 20A)
- HADHB (hydroxyacyl-CoA dehydrogenase trifunctional multienzyme complex subunit beta)
- IL13RA1 (interleukin 13 receptor subunit alpha 1)
- PGRMC1 (progesterone receptor membrane component 1)
- CSN2 (casein beta)
- CCND2 (cyclin D2)
- RB1 (RB transcriptional corepressor 1)
- ITGB4 (integrin subunit beta 4)
- ZKSCAN5 (zinc finger with KRAB and SCAN domains 5)
- DICER1 (dicer 1, ribonuclease III)
- NCR3 (natural cytotoxicity triggering receptor 3)
- MARS1 (methionyl-tRNA synthetase 1)
- SBSPON (somatomedin B and thrombospondin type 1 domain containing)
- CLCN7 (Cl-/H+ antiporter 7)
- CASC3 (CASC3 exon junction complex subunit)
- CLN8 (CLN8 transmembrane ER and ERGIC protein)
- UTP14A (UTP14A small subunit processome component)
- NOSIP (nitric oxide synthase interacting protein)
- BIN3-IT1 (BIN3 intronic transcript 1)
- GPC4 (glypican 4)
- TM4SF1 (transmembrane 4 L six family member 1)
- CNOT8 (CCR4-NOT transcription complex subunit 8)
- RAD50 (RAD50 double strand break repair protein)
- ASB4 (ankyrin repeat and SOCS box containing 4)
- KCNAB1 (potassium voltage-gated channel subfamily A regulatory beta subunit 1)
- RRAGA (Ras related GTP binding A)
- KRT5 (keratin 5)
- C6orf62 (chromosome 6 open reading frame 62)
- ATF4 (activating transcription factor 4)
- CLCN4 (Cl-/H+ antiporter 4)
- ATP6V0C (ATPase H+ transporting V0 subunit c)
- C2orf68 (chromosome 2 open reading frame 68)
- NPAT (nuclear protein, coactivator of histone transcription)
- TMEM97 (transmembrane protein 97)
- CACNA1D (calcium voltage-gated channel subunit alpha1 D)
- GNG5 (G protein subunit gamma 5)
- GOLGA1 (golgin A1)
- ACAP1 (ArfGAP with coiled-coil, ankyrin repeat and PH domains 1)
- C5 (complement C5)
- CAPN1 (calpain 1)
- CAMK2G (calcium/calmodulin dependent protein kinase II gamma)
- BPIFA1 (BPI fold containing family A member 1)
- DTNA (dystrobrevin alpha)
- ENDOU (endonuclease, poly(U) specific)
- SNRPD3 (small nuclear ribonucleoprotein D3 polypeptide)
- APOE (apolipoprotein E)
- CACTIN (cactin, spliceosome C complex subunit)
- FERMT2 (FERM domain containing kindlin 2)
- TBC1D1 (TBC1 domain family member 1)
- BCL6 (BCL6 transcription repressor)
- CCDC90B (coiled-coil domain containing 90B)
- HAVCR1 (hepatitis A virus cellular receptor 1)
- C2orf72 (chromosome 2 open reading frame 72)
- ARL4C (ARF like GTPase 4C)
- TRIM13 (tripartite motif containing 13)
- CCHCR1 (coiled-coil alpha-helical rod protein 1)
- ITGA4 (integrin subunit alpha 4)
- LSM14A (LSM14A mRNA processing body assembly factor)

Down-regulated or lower (71):
ABCC3 ABCC8 ACRV1 ACTL7A ADAR AKR1C1 ALG5 ALPK3 ALX3 AP1M2 AQP1 ARAP3 ARPP19 ATP6V1D ATXN7L1 AURKA BCAT2 BCL6 BLMH BRCA2 BTF3P11 BTN3A1 CACNB1 CASP10 CD36
CDC45 CRISP3 CTRB2 CYP2E1 CYP4A11 DBH DICER1 DPYSL4 EED EPAS1 EPB41L1 FAM53B FER GADD45A GNA15 GNRHR GPR39 GYG2 GZMK H3C11 HFE IDH2 IFT74 IL1B ITFG1
JPT2 KCND3 KRT8P12 LHX1 LRFN4 LRP3 NFE2L1 NR1H2 PARP2 PCM1 PDGFRL PFKL PRMT8 RPAP1 SLC2A6 STAMBP SYNE2 TBC1D31 TFDP1 TIAM1 UBR5
